Organism: Homo sapiens
Source: Harmonizome dataset Tahoe Therapeutics Tahoe 100M Perturbation Atlas
Set type: drug perturbation
Association: gene-drug perturbation associations by differential expression of gene following drug perturbation
Measurement: gene expression by RNA-seq

Increased expression (100):
LMO7 PDE4D CD44 HERC4 PALM2AKAP2 NFATC2 SLC35F3 PDLIM5 IL1RAPL1 EXT1 ZSWIM6 JMJD1C EFNA5 CD55 MSN RASAL2 IFIT2 CDK6 MTSS1 DPYD HMGA2 IFIT3 DOK5 MT2A MBNL1
RAI14 ATP2B4 LRRFIP1 ZC3HAV1 B2M LAMC2 EXOC4 RAD51B MBNL2 ASAP1 ALCAM EGFR FOXO1 RNF217 SIK3 MACF1 PSD3 DOCK5 HDAC9 OSMR ESYT2 PHLDB2 SVIL APLP2 BRIP1
ANO1 SETX HIVEP1 GRB10 MCL1 TXNRD1 FAM107B NAV2 FTH1 TJP1 MECOM SLC38A2 DIAPH1 ATXN1 RIGI ST3GAL6 ARHGAP21 TXNIP DST SIPA1L3 UTRN DDAH1 PLS3 HLA-E CYSTM1
ABL2 NRIP1 AGAP1 AMOTL1 ANKRD28 PICALM SGMS2 GBE1 ZC3H12C MAP4K4 ARIH1 TNS3 WARS1 TPM3 KLF5 CUX1 MYADM PCDH1 CNTNAP3 RPL37A THSD4 PCBP2 RIN2 EGR1 MYO1E

Decreased expression (100):
MEF2A, H1-0, TPT1, PTMA, HSPA5, ERO1A, KRT17, OGA, ARL6IP1, STC1, AHNAK, KDM3A, NAMPT, RICTOR, GAPDH, ANLN, HSP90B1, NDRG1, GOLGA4, NPEPPS, FHIP1A, CUL4B, EMP1, PGK1, NUCKS1,
IRF2BP2, HERC3, WSB1, RBM39, KDM5B, RAB6A, MT1X, CLU, PDK3, MORF4L2, VDAC1, RLF, AP3B1, PNISR, SLC5A3, CAVIN1, MARCHF6, POLR2A, COG5, ANKRD10, USP3, GPRC5A, YBX1, SUCO, RPS21,
S100A10, ZNF292, RBPJ, BRWD3, MXI1, SKIC3, HELZ, NUP58, HYCC2, CDC73, LMAN1, SEMA4B, SPAG9, SLC45A4, SF3B2, ALDH3A1, CANX, YBX3, UBE2V1, TNFRSF10D, SETD5, ARFGEF2, TMSB4X, ARID4B, ITGB1,
FAM13A, ITCH, DENND4C, RRBP1, LMNA, BZW2, HIBADH, CNOT2, PJA2, SQLE, RNF145, SLC25A36, LGR4, MYOF, HOOK2, KMT2E, HNRNPH1, PDPK1, KCMF1, INSIG2, RAB1A, UBE2I, GNAS, IFRD1, SH3BGRL3

Gene list: BI-78D3_Hs 766T
BI-78D3 perturbation in Hs 766T cell line (Tahoe Therapeutics)
